Genes Enriched In Cortical Astrocytes PMID17989291
Homo sapiens, Enrichr library HDSigDB Human 2021

Study: PMID:17989291
Set type: gene signatures collected for Huntington's disease research
Resource: https://www.hdinhd.org/

Genes (20):
AQP4, CBS, EDNRB, EGFR, FGFR3, GJA1, GJB6, HES5, MLC1, PLCD4, PPP1R3C, S100B, SLC14A1, SLC1A2, SLC4A4, SLC6A11, SOX9, TAGLN3, TLR3, TTPA
